Set: ABCA7
Species: Homo sapiens
Database: Harmonizome dataset CM4AI KOLF21J CRISPRi Gene Perturbation Atlas
Description: ATP-binding cassette, sub-family A (ABC1), member 7. The protein encoded by this gene is a member of the superfamily of ATP-binding cassette (ABC) transporters. ABC proteins transport various molecules across extra- and intra-cellular membranes. ABC genes are divided into seven distinct subfamilies (ABC1, MDR/TAP, MRP, ALD, OABP, GCN20, White). This protein is a member of the ABC1 subfamily. Members of the ABC1 subfamily comprise the only major ABC subfamily found exclusively in multicellular eukaryotes. This full transporter has been detected predominantly in myelo-lymphatic tissues with the highest expression in peripheral leukocytes, thymus, spleen, and bone marrow. The function of this protein is not yet known; however, the expression pattern suggests a role in lipid homeostasis in cells of the immune system. [provided by RefSeq, Jul 2008] (NCBI Entrez Gene Database, 10347)
Set type: gene perturbation
Association: gene-gene perturbation associations by differential expression of gene A following perturbation of gene B
Measurement: gene expression by RNA-seq

Increased expression (226):
PIH1D2, UNC93A, LRRK2, KRT86, POSTN, GLT6D1, RGS11, DLK2, PAX7, PCDHB14, TMEM151A, IDO2, FGL1, F11, RSPH6A, TAS2R5, RAX, PGM5, PPP1R27, TTC36, LEUTX, MOS, GK3, LAMB4, BTG4,
SPACA3, FOXA2, ETV2, IL18R1, MAGEA6, TEX13B, TMEM132C, TNFRSF9, CDH5, SLC10A5, FGD2, ASB15, CD5, CYP2A13, ADGRG4, PGBDF, ADTRP, MS4A18, CETP, OR5V1, NCKAP1L, TLX2, CD69, NFAM1, DIO3,
OR4D9, FAM90A1, OR2J3, MTTP, UCP1, TKTL1, CXorf65, TMEM71, SMIM32, RTL8C, ALPG, H1-6, AVPR1A, CEACAM6, WNT16, MYL10, HTR3B, GMCL2, CLXN, MINAR2, LITAFD, C17orf113, GREP1, H4C14, HOATZ,
TEX13C, H2BC3, LRTM3, GATA3, PCDHGC4, SCN10A, C3orf80, AXDND1, MAP1LC3C, C1orf162, FOXD1, HNF4A, PLVAP, CALCA, LOC124906892, MSX2, STARD6, RGS21, PIWIL3, TBX5, TFE3, PHLPP2, GOLGA7B, LRIT3, HRH4,
CTAG2, CHI3L1, EPGN, GP1BB, LHX5, TBX1, CHIT1, MBOAT4, UVSSA, HSF4, SCGB1A1, ITGB7, IL12B, PRSS57, TOPAZ1, SCNN1B, MYOD1, GP2, MAMDC4, P2RY13, PPP1R14C, PCDHGA2, CER1, CDH19, SLC6A17,
PLA1A, UGT2B17, NXNL1, CATIP, NOX1, AQP7, AQP8, BTNL3, SIGLEC15, DHRS7C, GPBAR1, MLC1, RERGL, GCM2, POU4F2, CD226, DKK1, ZNF648, PIK3R6, DMRTC1, TEX36, SLCO1C1, MMP12, ZFP42, APOA5,
PLCD4, OR4D10, FLRT3, ABHD1, OR52N4, PRR15L, MAEL, PPEF2, PATE2, HLA-DQB2, R3HDML, RBBP8NL, IFNK, RUFY4, APP, LSM3, HCLS1, SNAPC2, MFSD1, C9orf153, DUSP26, SPAAR, CATSPER4, IGSF6, KIAA1217,
FXYD3, ANKRD39, SDCBP2, VAPB, JAG2, ACOXL, MEAK7, ZIC3, TIPE3, DENND2D, SLC22A23, STAB2, USP5, H3C11, ZNF593, FOS, BLCAP, EMC2, CENPH, FBXL12, CLSTN2, ZNF816, PCDH7, PTPRM, MSI2,
NPC1, TCAP, GPR82, HEATR6, BRWD3, VPREB3, TOX, HSPA5, NAA35, SERPINE1, AKAP12, SSTR2, LENG8, CCAR2, FJX1, LRRC8C, GLDN, MAPK9, SGK3, BNC2, F3, TTLL7, ELAPOR1, ATRX, PPARA,
ETFDH

Decreased expression (102):
- GRK7 (G protein-coupled receptor kinase 7)
- ADGRE3 (adhesion G protein-coupled receptor E3)
- SAMD15 (sterile alpha motif domain containing 15)
- BBS12 (Bardet-Biedl syndrome 12)
- EIF3CL (eukaryotic translation initiation factor 3 subunit C like)
- GGN (gametogenetin)
- CD177 (CD177 molecule)
- MBLAC1 (metallo-beta-lactamase domain containing 1)
- C8orf48 (chromosome 8 open reading frame 48)
- STAR (steroidogenic acute regulatory protein)
- INSYN2B (inhibitory synaptic factor family member 2B)
- P3H1 (prolyl 3-hydroxylase 1)
- ACADL (acyl-CoA dehydrogenase long chain)
- OR52P1 (olfactory receptor family 52 subfamily P member 1 (gene/pseudogene))
- MR1 (major histocompatibility complex, class I-related)
- WEE2 (WEE2 oocyte meiosis inhibiting kinase)
- ACSM1 (acyl-CoA synthetase medium chain family member 1)
- KIAA2012 (KIAA2012)
- TNFSF13 (TNF superfamily member 13)
- PDE7B (phosphodiesterase 7B)
- PARP15 (poly(ADP-ribose) polymerase family member 15)
- NXPH4 (neurexophilin 4)
- NUP88 (nucleoporin 88)
- ZNF534 (zinc finger protein 534)
- CD1D (CD1d molecule)
- FABP12 (fatty acid binding protein 12)
- HSD17B13 (hydroxysteroid 17-beta dehydrogenase 13)
- GATA5 (GATA binding protein 5)
- WASHC2A (WASH complex subunit 2A)
- RHBDD1 (rhomboid domain containing 1)
- ATP5MGL (ATP synthase membrane subunit g like)
- LGSN (lengsin, lens protein with glutamine synthetase domain)
- PCSK4 (proprotein convertase subtilisin/kexin type 4)
- SPINK9 (serine peptidase inhibitor Kazal type 9)
- CPHXL (cytoplasmic polyadenylated homeobox like)
- TMEM204 (transmembrane protein 204)
- OR52N2 (olfactory receptor family 52 subfamily N member 2)
- KRT222 (keratin 222)
- GBE1 (1,4-alpha-glucan branching enzyme 1)
- DCDC2B (doublecortin domain containing 2B)
- RPRM (reprimo, TP53 dependent G2 arrest mediator homolog)
- KLK14 (kallikrein related peptidase 14)
- EBLN2 (endogenous Bornavirus like nucleoprotein 2)
- GNG3 (G protein subunit gamma 3)
- SYT4 (synaptotagmin 4)
- PRPS2 (phosphoribosyl pyrophosphate synthetase 2)
- DDOST (dolichyl-diphosphooligosaccharide--protein glycosyltransferase non-catalytic subunit)
- ZNF557 (zinc finger protein 557)
- SELENON (selenoprotein N)
- LMNTD2 (lamin tail domain containing 2)
- CALY (calcyon neuron specific vesicular protein)
- MAP1A (microtubule associated protein 1A)
- HCST (hematopoietic cell signal transducer)
- GFY (golgi associated olfactory signaling regulator)
- KCNC1 (potassium voltage-gated channel subfamily C member 1)
- MBOAT2 (membrane bound glycerophospholipid O-acyltransferase 2)
- PTRH1 (peptidyl-tRNA hydrolase 1 homolog)
- GTPBP1 (GTP binding protein 1)
- SHOX (SHOX homeobox)
- NIPSNAP3A (nipsnap homolog 3A)
- CACFD1 (calcium channel flower domain containing 1)
- GRHL1 (grainyhead like transcription factor 1)
- TAGLN (transgelin)
- HSPA13 (heat shock protein family A (Hsp70) member 13)
- HDDC2 (HD domain containing 2)
- ATP6AP2 (ATPase H+ transporting accessory protein 2)
- KIF15 (kinesin family member 15)
- GALNT1 (polypeptide N-acetylgalactosaminyltransferase 1)
- ACVR2B (activin A receptor type 2B)
- ZNHIT1 (zinc finger HIT-type containing 1)
- ADAMTS4 (ADAM metallopeptidase with thrombospondin type 1 motif 4)
- COTL1 (coactosin like F-actin binding protein 1)
- NOVA2 (NOVA alternative splicing regulator 2)
- SNX13 (sorting nexin 13)
- SLCO2A1 (solute carrier organic anion transporter family member 2A1)
- RABIF (RAB interacting factor)
- NDUFB8 (NADH:ubiquinone oxidoreductase subunit B8)
- PDCL3 (phosducin like 3)
- ZNF426 (zinc finger protein 426)
- SEC61A1 (SEC61 translocon subunit alpha 1)
- PORCN (porcupine O-acyltransferase)
- PELI3 (pellino E3 ubiquitin protein ligase family member 3)
- DNAJC12 (DnaJ heat shock protein family (Hsp40) member C12)
- DNAH3 (dynein axonemal heavy chain 3)
- CDK14 (cyclin dependent kinase 14)
- H2AZ2 (H2A.Z variant histone 2)
- SPTY2D1 (SPT2 chromatin protein domain containing 1)
- LARP4 (La ribonucleoprotein 4)
- CCDC102B (coiled-coil domain containing 102B)
- ERVMER34-1 (endogenous retrovirus group MER34 member 1, envelope)
- TMEM131L (transmembrane 131 like)
- GCSH (glycine cleavage system protein H)
- RPS24 (ribosomal protein S24)
- NT5DC3 (5'-nucleotidase domain containing 3)
- ECSIT (ECSIT signaling integrator)
- SPOCD1 (SPOC domain containing 1)
- SMUG1 (single-strand-selective monofunctional uracil-DNA glycosylase 1)
- CDO1 (cysteine dioxygenase type 1)
- NOMO1 (NODAL modulator 1)
- ABI2 (abl interactor 2)
- CHCHD7 (coiled-coil-helix-coiled-coil-helix domain containing 7)
- SELENOK (selenoprotein K)
